# CPC009 HCC515 6H-BRD-K45205755-10.0

Organism: Homo sapiens
Source: Enrichr library LINCS L1000 Chem Pert
Set type: genes differentially expressed after treatment with a drug or compound
Resource: https://clue.io/

Up-regulated or higher (31):
CD44, BEND5, ARID5B, CCL25, PMAIP1, GTF2E2, ADCY2, CFH, CD84, ASH1L, FAM184A, APBA1, C5, IFNA2, MNAT1, ADH7, APOC4, BRCA2, TBC1D31, AMZ2, UTP14A, PTK2B, CCHCR1, BAX, ASGR2,
FOXF1, BBS4, IGHM, HSPH1, CLEC16A, PHGDH

Down-regulated or lower (30):
DTX2, KIF17, HUNK, NRF1, ALOX5AP, UCP3, LDLR, ABCD3, MOCS2, ID4, FOXM1, NRSN2, NRXN2, RB1, ID3, KDR, PTPRC, CALU, ASAP2, KLHL20, COMT, APOA1, CBS, ATP5MG, IDH3G,
COL4A3, COPS7B, HUS1, NRTN, JMJD7
